Organism: Homo sapiens
Source: Harmonizome dataset LINCS L1000 CMAP Chemical Perturbation Consensus Signatures
Set type: small molecule perturbation
Association: gene-small molecule associations by differential expression of gene following small molecule perturbation
Measurement: gene expression by L1000 assay

Increased expression (212):
INPP5D, ASMTL, MCM7, AEN, SLC25A6, SOSTDC1, DIXDC1, GPR4, GPX1, RAD52, JMJD4, ZNF232, INCENP, EIF3G, THOP1, ZNF593, EIF4ENIF1, FCER1A, IL5RA, PLAAT2, TCF7L2, PRRG4, PTDSS2, EFNA4, ALDH3A1,
PSG6, ZNF576, NCLN, IFIT1, NUP133, DNAAF5, TWNK, IFIT3, SIRPB1, REXO4, C10orf95, LMNB2, EPB41, BCL2L10, DHRS7B, SEMA3F, ZKSCAN1, FBL, ZC3H4, PGAP2, CAPN6, CDH3, NAA80, PTCD1, SLC47A1,
LIMK2, C1orf35, SDC1, KXD1, RHOB, SLC19A1, ATP5F1D, CLDN11, CYP2J2, DECR2, CNP, METTL2B, GPR161, SLC2A9, SATB2, IQCH, TMEM158, IFIT5, ENPEP, TPSG1, STX11, PYCR3, WDR73, MX1, FASTKD4,
PLIN3, RAB30, UQCC1, BCAR3, LMO2, EPS8L1, LYN, CDC42EP4, NLE1, KHNYN, UBE2G2, PLA2G10, RGSL1, APEX1, HEY2, PDE4B, ABHD11, RNF126, BCL7B, CAPN9, GJC1, MRPL28, ANKRD34C, HJURP, CCDC57,
RCBTB2, CHRNA1, BORA, CX3CR1, C12orf43, DKK4, PDE6B, TSGA10, ZBED1, IL1B, MPIG6B, PILRA, TUBB1, PEX7, PARP2, CCT7, KCNJ6, KANK1, THAP4, OVOL1, PSPC1, JADE3, MRTO4, CTBP2, MCAT,
UGT2A3, BBOX1, TRRAP, GPN2, CDC37, HMBS, PALB2, CCHCR1, FMO3, RGS12, GJB5, PTK6, TTPAL, FBXL8, DFFA, GFI1B, TACO1, TEX11, PPP2R3A, CASP5, POP7, MAST1, CTDP1, ID3, NKIRAS2,
DHRS12, CDC14B, VARS1, CES3, HOXA3, PRRG2, WNT5B, PGBD5, ZNF91, TMEM161A, TRMT2A, ASIC1, WNT6, DUSP1, TTLL4, FOS, CTNND1, VWA5A, TCF3, ALKBH4, MSMB, TM7SF3, SH3TC2, BTG2, PGF,
PAM16, CCDC170, KCNMB4, MUC2, OSGEPL1, CAPN11, AJAP1, SLC66A2, GM2A, CD1D, RAB36, CDK8, ACVR2B, RFC2, LENEP, JAG2, CA6, ARHGEF28, TRIM13, NRL, DCAKD, FAM174C, MRM3, EPN2, URB2,
CIAPIN1, ELOVL2, CDC34, GALE, PPP1R17, GRPEL1, IFT88, DNAAF8, POLR2E, HERC6, ZNF34, QPCTL

Decreased expression (198):
LGALS8, HADHB, RAP1A, GFPT2, BDH1, ALDH6A1, ATP6AP2, PTPN1, CLEC2B, PSMG1, CLIC2, ACAD10, MBIP, ITGAV, ACTL6A, APOE, VAMP4, SEPTIN7, TMEM59, ZNF862, ANKRD49, VAMP7, MYL12B, SLC16A7, COX6C,
SLC11A2, ADCY7, C1orf50, ATP6V0E1, ACBD3, NUPR1, MTARC2, PGM3, FOXO4, UNC13B, RAB17, SUCLG1, HIF1A, CCNI, ZNF83, MCCC1, ADAM12, LYVE1, C2CD2L, OXSR1, TFRC, LRRC31, GMFB, ALDH9A1, FOLR2,
COL6A1, BMP1, ATP8A1, HSBP1, GSE1, DDX5, CRYZ, LILRB5, IL6ST, RAB6A, WWC3, COG4, DDR2, HLTF, KLK11, EFCAB14, C14orf132, TSC22D3, IL32, TMED2, MPC1, ARL8B, CYLD, SPTLC2, DDIT4,
AKTIP, AREL1, EZH2, MAP3K4, IL1RAP, DVL3, DNM1, TIMP4, TSPO, MSL3, APPBP2, PRRC1, PDGFRA, UFSP2, POLR2K, RALYL, CLCNKB, NFATC2IP, EEIG1, ARMCX6, PPFIA1, HMGCR, CIITA, TRAF5, CDC42,
TPST1, AVIL, SELENOP, FDFT1, ABI1, MED13L, SLA, ZNF672, C1S, COX4I1, MBD4, GSTM4, HSD17B4, SLC19A2, BZW1, RAB2A, ASB1, BTN3A3, KDM2A, RAB28, GRPR, SGPL1, ATP6V1B2, DPYD, GGCT,
GSTM2, GBP2, MAOA, PYHIN1, GALNT10, TCAF1, VAPA, PPP2R5A, NR0B2, SSPN, SCUBE3, SSBP2, OLFML3, MLH1, EIF4A2, LPAR4, ZCCHC14, ZC3H11A, POGLUT1, CPT1A, SCPEP1, ICAM3, PLOD2, GOLGA2P5, LY96,
HACD2, S100A6, EVI2A, DPYSL3, RPL15, ANK2, KIDINS220, BLTP1, ATMIN, MMP2, ABCG1, MED8, SERP1, FCHO1, SNX2, BHLHE40, UBE2E1, TMEM97, ZNF223, RAB5A, TPCN1, WAC, PTPRA, SRGN, SHOX,
LAPTM4A, IST1, SMARCA1, ITIH5, ZNF532, GPR17, CFTR, SLC19A3, RPL17, CAT, LOC202181, NEK7, CCDC93, TCIRG1, CMC2, ENPP4, OGT, ERH, LEPR, ARF3, BAZ2B, CHKA, MPRIP

Gene list: BRD-K60024823
